# KPNA1

Organism: Homo sapiens
Source: CM4AI KOLF21J CRISPRi Gene Perturbation Atlas, Harmonizome

Up-regulated genes (195):
AADACL3 ACE2 ACTL10 ADAM2 ADRB1 AHSG AKAP3 ALOX15 AMN ANKRD33 APLNR APOBEC4 APOL4 ARHGAP4 ASIC3 BEGAIN BEND2 BOD1L2 BSPH1 BTBD19 BTG4 C15orf62 C6orf47 C9orf152 CBLN3
CBY2 CCDC117 CCR6 CD19 CD28 CD300A CD59 CEP192 CER1 CFAP47 CHRM4 CLXN CMTM5 CORO6 CR1 CXCL11 CYP4B1 CYTH4 DNAI7 DNTTIP1 DOK2 DOK7 DSG3 DTNA DUOXA1
DUSP9 EDAR EHF ELP5 EMILIN1 ENTR1 ERICH4 ERP44 FAM228A FCER2 FCMR FGF7 FITM1 FOXS1 FRMPD1 FSTL1 FZD1 GABARAPL2 GALNTL5 GLMP GM2A GML H2BC1 H3C15 HBM
HMX1 HNF1A HNF4A IL1A IL5 KIAA2012 KL KLHL10 LAMB4 LGALS12 LOC124900467 LOC124909439 LRRC24 LRRC73 LRRC74B LTF MAB21L2 MAGI2 MBOAT4 MCHR1 MEIOB MFHAS1 MMD MRPL53 MTRES1
MUC15 MUC17 MYSM1 NEDD8 NEUROD2 NGB NKX6-2 NLRP1 NPIPB9 NPTXR NRGN ODAPH OR2A42 OR2AT4 OR51B5 PASD1 PBOV1 PCDHGB4 PCDHGB5 PDCD10 PGAM2 PGBDF PGLYRP2 PKD2L1 PKDREJ
PLAC8 PNMA5 PRRT1B PRSS21 PSORS1C1 PVRIG PYCR2 RAB31 RBMXL2 RFC5 RGPD4 RSPH10B2 RTN4RL1 SAA2 SAP18 SCEL SCRT2 SDR16C5 SERF1B SGPP2 SHCBP1 SIDT1 SIGLEC15 SLC22A16 SLC5A7
SLC6A1 SLC6A12 SLC6A4 SMIM23 SMIM35 SMPD1 SNRPA SPDEF SPEF1 ST3GAL2 STAR STAT2 SYNE3 SZT2 TAF1L TAL2 TAS2R50 TBC1D21 TBC1D28 TBX15 TBX3 TDRD6 TEKT2 TG TIPE1
TLR2 TMC2 TMEM100 TMPRSS11F TPP1 TRADD TRAPPC10 TRIM44 TSPO2 TTC16 TUBB8 UBE2NL UBTD1 VCAM1 VMO1 VPS13C VSIG8 WFDC10A YWHAG ZIM2
